Organism: Homo sapiens
Source: Enrichr library LINCS L1000 Chem Pert
Set type: genes differentially expressed after treatment with a drug or compound
Resource: https://clue.io/

Up-regulated or higher (13):
- CROCCP3 (CROCC pseudogene 3)
- CPOX (coproporphyrinogen oxidase)
- GABPB1 (GA binding protein transcription factor subunit beta 1)
- COLGALT2 (collagen beta(1-O)galactosyltransferase 2)
- IGHM (immunoglobulin heavy constant mu)
- CLOCK (clock circadian regulator)
- COPS7B (COP9 signalosome subunit 7B)
- KDM4A (lysine demethylase 4A)
- CTDP1 (CTD phosphatase 1)
- CXCR4 (C-X-C motif chemokine receptor 4)
- PTPRJ (protein tyrosine phosphatase receptor type J)
- CCKBR (cholecystokinin B receptor)
- IL16 (interleukin 16)

Down-regulated or lower (8):
ATP2A3, C6orf62, FOXG1, BAHD1, ATP6V0E2, HCG4B, AOAH, ITGB4

Gene list: CPC015 MCF7 6H-biperiden-10.0
